Gene set: BRD-K68065987_MK-2206_HS578T_24_h_1.11_um
Species: Homo sapiens
Database: Harmonizome dataset LINCS L1000 CMAP Signatures of Differentially Expressed Genes for Small Molecules
Set type: small molecule perturbation
Association: gene-small molecule associations by differential expression of gene following small molecule perturbation
Measurement: gene expression by L1000 assay

Increased expression (57):
1060P11.3 AGL AIM2 AKAP13 ANKRD36B ARID5B ASPN ASS1 CCNG2 CEBPD COL11A1 CTSA DDR1 DUSP10 DUSP6 EGR1 EIF4B FN1 FOXO4 GLRX GLS GLUL GOLPH3 IFI16 IFI6
IRS2 KLHL24 LAMP2 LDLR LDOC1 LMO3 LY6E MAN1A1 MEF2C MMP1 NT5E NUPR1 PLAAT3 PLCB1 PPP3CA PROM1 RBP1 RGL1 SAT1 SELENOP SLC39A14 SOX4 STAB1 STX1A SYBU
SYNE3 SYT1 TCF4 TNFSF10 TUT7 VCAN ZBTB16

Decreased expression (58):
AKR1B10, APP, AURKB, CCNA2, CCNB2, CDC20, CDC25A, CDC6, CDK1, CDK2, CENPU, CLIC3, CTSZ, CXCL8, DDIT4, DDX10, DLEU1, EGLN3, ELANE, ERAP2, FABP5, FOXM1, GALE, GATAD2A, GATM,
GINS2, ID1, JPT2, KPNA2, KRT7, LIG1, MALL, MAP7, MCM5, MLLT11, MYBL2, NET1, PAICS, PDE4D, PTGS1, RANBP1, RFC2, RNASEH2A, RNF167, RRM1, S100P, SPP1, SRGN, TACC3, TACSTD2,
TK1, TUBA4A, TUBB2A, UBE2S, UBE3B, UPK1B, VDAC1, ZWINT
